Benoxaprofen-20 mg/kg in CMC-Rat-Liver-5d
Rattus norvegicus, Enrichr library DrugMatrix

Set type: genes differentially expressed in rat or human cells and tissues after a compound
Resource: https://ntp.niehs.nih.gov/drugmatrix/

Up-regulated or higher (305):
Wdr83os, Selenbp1, Irf2bpl, Mdh2, Dhrs1, Capn15, Hsd17b6, Cib2, Itih3, Hacl1, Gldc, Bri3, Cyp2c6, Acox2, Rbbp7, Me1, Cisd1, Nqo1, Gjb1, Pmpca, Bcap31, Slc6a13, Sdhd, Csde1, Psmd2,
Prdx1, Mmp2, Tmbim6, Echs1, As3mt, Guk1, Slc27a2, Mgst1, Ppdpf, Trap1, Slc10a1, Gstt3, Glyatl2, Aadat, Zfyve21, Maob, Mrps23, Adh1c, Cyp2c22, Mrpl30, Ece1, Rps8, Gckr, Cyp2j3, Cd14,
Popdc2, Cyp1a2, Crot, Micos10, Hadhb, Avpr1a, Psenen, Bzw1, Golga7, Stard7, Orm1, Pcbp1, Stmp1, Slc38a4, Otc, Napa, Tm4sf4, Vdac3, Mrpl15, RGD1564906, Aig1, Mrps7, Cdc42, Comt, Stt3b,
Cops9, Aifm1, Acaa2, Mag, Fmo1, Abcb11, Zfp36l1, Tmem14c, Acox1, Pnrc1, Selenoi, Ndufb11, Rdh16, Klf15, Apob, Baat, Fabp7, Gchfr, Atp5f1c, Churc1, Hsbp1, Osbpl9, Pyroxd2, Akr1d1, Mrpl14,
Nudt7, Ca3, Fcgrt, Ppp2r5e, Fh, Cideb, Lamtor2, Cept1, Nptxr, C13h1orf115, Adh7, Cyp3a23-3a1, Adora3, Selenof, Acsm2, Tacr1, Xylb, Pgap6, Inhbe, Ddc, Lgals8, Arf5, Cmbl, RGD1561181, SULT1C1,
Rbpms2, Echdc2, Pgam1, Acaa1b, Vps51, Timm23, Hnrnpk, Pcca, Pbld1, Clcc1, Snrpb, Pigr, Fech, Mtarc2, Aox1, Nme2, Rbm8a, Retsat, Pecr, Gpat4, Clpx, Macrod1, Atp5f1d, Mpdu1, Smim14,
Dhtkd1, Adipor2, Apoa2, Alb, Echdc1, Plpp3, Glul, Stap2, Enpp1, Paics, Scn4a, Sod1, Qki, Uqcrc2, Sec11a, Ptpa, Ninj1, Cyp1a1, Cd36, Ndufa3, C1qbp, Enpp2, Ybx3, Sult1a1, Sumo3,
Ddx6, Tmem205, Ankrd46, Cidea, Adtrp, Mlycd, Ndufs7, Ldha, Sc5d, Hsd17b2, Pdk2, Ccs, Hibadh, Ccnt2, Apoc1, Agxt2, Stard10, Acat1, Zfhx4, Chka, Etfb, Esd, Chchd3, Rnase4, Galnt2,
Sqor, Eif4g2, Cpped1, C1h19orf12, Psme1, Tgm2, Rnf130, Lyplal1, Ephx1, Abhd14b, Klf9, Cpne3, Cdo1, Lrp6, Apoe, Ppp4r3a, Cxxc5, Mterf4, Fbxo9, Immt, Mtarc1, Plekhb1, Nipsnap3a, Cebpa, Ahcy,
Ei24, Snw1, Decr1, Rps3a, Crat, Fabp1, RGD1565157, Pdlim1, Chst10, Acadvl, Rpsa, G0s2, Cela1, Cyb5b, Gls2, Park7, Nipsnap1, Ivd, Ang, Mgat3, Wbp1l, Plpbp, Banf1, Mcee, UGT1A6,
Slc25a3, Acadm, Gabarap, Hmga2, Tpt1, Rab5if, Gsta2, Psmd4, Clta, Foxa3, Pon2, Reep6, Srsf11, Pxmp2, Pkdcc, Ppp1r3c, Gc, Csad, Glod5, Cyb5a, Lrpprc, Nlgn2, Cdip1, Pex11a, Chpt1,
Txn1, Auh, Psmd11, Ephx2, Prelid1, Acsl1, Furin, Gck, Psma6, Ybx1, Cr1l, Cox5a, Nr1h4, Eef1g, Dlat, Pnp, Acsl4, Gk, Cd63, Pacc1, Lypla2, Ehhadh, Rpl6, Tmt1a, Trappc13,
Rai14, Hadh, Kynu, Cyp2e1, Timm13

Down-regulated or lower (295):
Abcc2, Abcc6, Abcf1, Abhd2, Acadl, Acly, Acy1, Akr1a1, Akr1c14, Alad, Alcam, Aldh3a2, Amacr, Ankrd13c, Apcs, Apoa1, Apoa5, Appbp2, Arap1, Arf4, Asgr2, Aspg, Tat, Atp5mc1, Atp5po,
Azgp1, Bkgd, Bsg, C1s, C3, C4bpa, C4bpb, C9, Cavin3, Ccdc126, Ccdc43, Ccdc47, Ccl6, Cd74, Cdh1, Cdh17, Cfi, Cisd3, Clk4, Cmpk1, Cmtr1, Col18a1, Cox7a2l, Cox7b, Cp,
Cpb2, Cpq, Cpt1a, Creld2, Crem, Csrp1, Ctsc, Cxcl12, Cycs, Cyp2a2, Cyp2c11, Cyp2f4, Cyp3a18, Cyp3a9, Cyp4f6, Cyp51, Cyp7a1, Dars1, Dcxr, Ddx50, Depp1, Dexi, Dio1, Dnajc3, Dnase1l3,
Dpagt1, Dpyd, Dpys, Dstn, Ebp, Eci3, Eif4a1, Eif5, Enpep, Erlin1, F10, Fasn, Fbp1, Fetub, Fez2, Fgb, Fkbp11, Ftcd, Fth1, Fzd5, G6pc1, Gamt, Gars1, Gclc, Gnb1,
Gnmt, Gnpnat1, Grhpr, Gstm1, Gsta3, Gucy1b2, Hal, Hao2, Havcr1, Herpud1, HIST1H4B, Hmgn1, Hp, Hrg, HSD3B, Hsd3b7, Hspa5, Hspa8, Hspe1, Ibsp, Igfbp2, Insig2, Itih4, Kat2b, Kdelr1, Khk,
Klkb1, Kmt2b, Lamp2, Lcat, Lmbrd1, LOC100125365, LOC682398, Ltbp4, Manf, Map2k5, Marchf6, Mat1a, Mat2b, Mbl1, Mfsd2a, Mgat4b, Mgmt, Minpp1, Mkln1, Mogs, Mpc1, Mpnd, Mrps35, Msmo1, Mtor,
Mtus1, Nap1l4, Ndufb8, Nfe2l2, Nit2, Npc2, Npm1, Nr1h3, Nrep, Nsdhl, Nsun2, Oaf, P4hb, Pabir1, Papss2, Parp16, Pccb, Pck1, Pdia3, Pdia4, Pemt, Pgk1, Phlda3, Pklr, Plg,
Pon1, Ppa1, Prdx4, Prkd3, Prodh2, Prph, Prps1, Psma4, Psma5, Psmb10, Psmb3, Psmb4, Psmc2, Psme4, Rab11a, Rack1, Ranbp1, Rarres2, Rbis, Rbm39, Rbp1, Rcbtb2, Rcl1, Reln, RGD1309362,
Rida, Rnaset2, Rpl10, Rpl10a, Rpl12, Rpl23, Rpl39, Rps15, Rps20, Rps6, Rraga, RT1-Da, Samm50, Sccpdh, Scp2, Sdf2l1, Sec23b, Selenop, Serp1, Serpina10, Serpina11, Serpina3c, Serpina3m, Serpina3n, Serpind1,
Serping1, Shfl, Shmt2, Sigmar1, Slc16a1, Slc22a1, Slc22a7, Slc25a10, Slc25a25, Slc2a2, Slc34a2, Slc37a4, Slc46a1, Slc66a2, Slco2b1, Smad5, Snrnp25, Sparc, Spcs3, Spp2, Sptbn1, Srd5a1, Srrm2, Srsf5, Stac3,
Stat2, Sub1, Sult1e1, Sult2a1, Swi5, Tars1, Tbca, Tbce, Tcp1, Tfg, Tgoln2, Timm10, Tmed7, Tmed9, Tmem135, Tmem150a, Tmem176a, Tmem223, Tmem248, Tob2, Tram1, Trpm7, Tsku, Tspan31, Tst,
Ttc13, Tubb4b, Txndc15, Ubl3, Ubl4a, Ubqln1, Ugdh, Ugp2, Ugt2b15, Urah, Use1, Uso1, Vtn, Wfdc2, Wsb2, Yipf1, Yipf5, Zfand6, Zmiz2
